CRCGN015_MCF10A.TP53.M_24H:O24
Homo sapiens, Harmonizome dataset Carcinogenome Chemical Perturbation Carcinogenicity Signatures

acetamide 11.67 um perturbation at 24 h in MCF10A.TP53.M (Carcinogenome)

Set type: small molecule perturbation
Association: gene-small molecule perturbation associations by differential expression of gene following small molecule perturbation
Measurement: gene expression by L1000 assay

Increased expression (291):
SPAG4, E2F2, STK10, PRKCH, GPATCH8, PCK2, DENND2D, DNMT3B, RSU1, PYCR1, INSL3, NPY5R, FXYD5, GZMM, NSUN3, PRM2, NLRP1, NYNRIN, OPA3, CASP7, GZMH, PLSCR3, POM121, BNIP1, TRIM25,
RHOC, RNF4, CATSPERZ, PADI3, SF3B5, TARP, CYP11A1, LIPT1, DPM2, SMCP, ALDH18A1, HSD17B3, SEC61G, PSMD10, BAHD1, ASF1B, SCT, CTSW, KANSL2, TXNDC9, KANSL3, KCTD11, GLTP, CDKN2D, ATXN7L1,
ODF1, TBC1D2, YAF2, EPHX3, DNTTIP2, LOC128966597, TENT5C, MBNL3, ALOX15B, ALPG, TBX21, ADGRB1, MYO1F, NKX2-8, TRIM58, ADGRE1, DNM2, DSN1, TBPL1, HOXA6, GSTM5, ROS1, CTTN, ERC1, KIR3DL2,
VCX3A, CERS1, ATP6V0E1, KISS1, LBHD1, MROH7, TRAPPC2L, TPSG1, RCN1, CCL5, CRTAM, NDN, CCDC102B, HIGD1B, CACNB4, TBC1D3G, HOXA7, MAPKAP1, HSD3B1, HMGN4, TLE6, FBXO24, ZP2, PEX12, PDE6G,
ADIPOR1, ONECUT2, CACNA1A, CD244, KRI1, POMP, SEPTIN7, TAF7L, PDE7B, BCAT1, PGK1, PRR5L, PRB4, TMEM208, ANGPT4, CARD8, RXYLT1, TBXT, RBM38, RGS9BP, RNPS1, FGF22, HOXA10-HOXA9, CCDC88C, SYNGAP1,
DNMT3L, TNP1, CLDN4, TMEM187, PRB3, PPP3CC, UPK2, KCNH4, SFTPD, ITGB6, IFITM3, GSTT4, PSPH, CYP2W1, GPR20, MATK, ZBTB25, IRGC, BUD31, PPP1CA, SERPINE2, AP2M1, MRPL3, BCL7B, SCN5A,
NGB, H2BC6, AAR2, PRB2, C1QTNF3, MSRA, WDR4, USP2, BLMH, BFSP2, KCNE4, MLC1, FKBP11, YBX2, UFM1, S1PR2, POU3F4, ZNF276, INHA, SOX15, KCNF1, GSTA4, ARF4, GNG12, IDI1,
PRPF18, SSR4, RNF11, NAALADL1, KIF25, YJU2B, PDLIM1, ACOT9, PXDNL, SPCS1, RAD23B, GZMK, KLF2, CYB5A, OLAH, FKBP10, ADGRG2, QPRT, JMJD7, ALAD, SIAH2, GNA11, BOLA1, UPK1B, SEC61A1,
AP2S1, POLA2, ABCA3, FBXO31, PTER, PSMG2, MGAT4A, KAT7, CD59, TAB2, VWA1, CD160, DDA1, NISCH, TRMO, PFKFB4, TOMM34, USP39, CAPN15, SCARB1, ATOX1, PAX9, PRKCB, UBE2NL, CATSPERG,
MAP3K14, SP8, MAP3K2, IFITM2, ZCWPW1, CD247, P2RX7, SKIC8, MCRS1, CASZ1, HSFX2, RALY, CRYBB3, NKX2-2, LHX5, ADRB3, KAZALD1, TSSK2, FBXL4, YIF1A, CLPB, RHBG, CCDC70, UPK3A, BIN2,
HEXIM1, RDH11, PKD2L1, PLAGL1, INPP4A, PUS1, ZNF460, HSF2BP, SELL, MRPL30, MAGT1, DIABLO, BRDT, PSORS1C2, G6PC3, CDH4, S100PBP, BTN3A1, SLC2A8, TMUB2, SLC22A8, AASS, POGLUT1, WDR83OS, DCHS2,
CYTL1, FMNL1, LINC02762, ANXA6, NUS1, IL2RB, AKIRIN1, HDAC2, ENO1, GUK1, MYH13, SPTSSA, APOBEC3F, GSTT2B, LOC124900388, LDHA

Decreased expression (123):
CCNB1 DYNLT3 ISOC1 HSPA1A SGK1 CDKN2A SNX7 HSPA1B IRS1 ATP11B GULP1 HLA-DMB PRCP PRPSAP1 NRCAM PTPRK TM6SF1 CYP11B2 FKBP4 OLFM4 CLDN6 NDUFS2 TRPS1 CD83 PAPSS1
RUBCNL SLC27A6 SALL1 JAG1 TFF1 POLR1E MARCKSL1 DENND1A STIMATE NCF1 PLA2G7 MCCC2 VSNL1 SLC4A2 NAIP GTF2IRD1 MPST MCF2L MKKS CYP2A6 BPHL EPHA2 PCOLCE CLEC5A SDC2
TAF9 DCAF10 CCL22 MRGBP HDAC4 PNMA8A TMEM94 CSK KRT6B TTLL12 TWIST1 SHB EVI2A GALC SLC7A10 TRIB3 ADAMTS5 CD74 CFAP298 WNT5A SMU1 HHEX MANF DKK3 CTPS2
SLC5A3 SIK2 RAB32 NEO1 SLC27A3 MMP3 NMU APBB1 OSBPL3 LARP6 ZGPAT SCD5 GPRASP1 ADSS2 GRHPR LAMA5 WFDC1 SLCO3A1 CRELD2 MTREX SERINC5 ZNF580 IRF8 ARNT2 STAU2
CERS6 LHFPL2 PPFIA2 ZNF423 APOL2 PLXNB2 PDE8B KCTD14 LPAR3 CELSR2 NALF1 PDIA4 TTC17 AK6 SLCO4A1 HDAC9 CASD1 MRPS10 ADAMTS1 CXCL3 HEG1 MYO1D PSMB9
